Gene set: GSE168604,GSE183859 1 V 0 SELUMETINIB HUMAN
Species: Homo sapiens
Database: Enrichr library RummaGEO DrugPerturbations 2025
Study: GSE168604, GSE183859
Set type: genes differentially expressed after treatment with a drug or compound
Resource: https://rummageo.com/

Up-regulated or higher (1667):
AACS, AAGAB, AAMP, AARSD1, AASDHPPT, AATF, ABCC1, ABCE1, ABCF2, ABCG2, ABHD17C, ABT1, ACACA, ACBD6, ACLY, ACOD1, ACP6, ACSL5, ACTR3, ACTR3B, ACTR5, ACY1, ADAM19, ADAP1, ADCY8,
ADISSP, ADNP, ADO, ADRA2A, ADRM1, ADSL, ADSS2, AEN, AFG2B, AFG3L2, AGFG1, AGL, AGMAT, AGO2, AGPAT5, AGPS, AHCY, AHR, AHSA1, AIFM1, AIMP2, AK1, AK2, AK8, AKR1B10,
AKT1S1, ALDH18A1, ALDH1B1, ALDH3A2, ALDH9A1, ALG1, ALG2, ALG3, ALG5, ALG8, ALKBH2, AMER1, AMIGO2, ANAPC13, ANKH, ANKRD22, ANKRD27, ANKS6, ANO1, ANP32A, ANXA10, ANXA5, AP1AR, AP1B1, AP1S1,
AP1S2, AP3M1, AP5M1, APEH, APEX1, APRT, APTX, AQP5, AQR, ARCN1, ARF1, ARFIP2, ARHGAP29, ARHGAP32, ARHGEF1, ARHGEF16, ARHGEF35, ARMC10, ARMC6, ARMC7, ARPC5L, ARPP19, ARTN, ASAH2B, ASCC3,
ASMTL, ASPH, ATAD1, ATAD3A, ATAD3B, ATG101, ATIC, ATP13A3, ATP1A4, ATP1B1, ATP2A2, ATP5F1A, ATP5F1B, ATP5F1C, ATP5MC1, ATP5MC3, ATP5MF-PTCD1, ATP5MK, ATP5PB, ATRAID, AVEN, AVL9, B3GNT3, B4GALT2, B4GAT1,
BAG2, BAG4, BCAP31, BCCIP, BCL2L13, BCL7B, BCLAF1, BCR, BCS1L, BET1L, BFAR, BHLHE41, BICD1, BID, BIN1, BLTP2, BMAL2, BMP4, BMS1, BOLA2B, BOP1, BPNT2, BRD7, BRIX1, BRMS1L,
BTN3A3, BUD23, BYSL, BZW1, BZW2, C11orf24, C19orf53, C1orf122, C1orf21, C1orf216, C1orf74, C1QBP, C8orf33, CAAP1, CALB2, CALU, CAMKK2, CAMSAP1, CAMSAP2, CANX, CAPNS2, CAPRIN1, CAPZA1, CARNMT1, CARS2,
CBR1, CCDC124, CCDC137, CCDC43, CCDC85B, CCDC86, CCND1, CCNI, CCNQ, CCT2, CCT3, CCT4, CCT5, CCT6A, CCT7, CCT8, CD24, CD320, CD44, CD46, CDC123, CDC37, CDCA7, CDCA7L, CDK2AP1,
CDK4, CDK6, CDK7, CEACAM1, CEACAM5, CEACAM6, CEBPZ, CEMIP, CENPB, CENPV, CFAP298, CFAP97, CGAS, CGREF1, CHCHD10, CHCHD4, CHD1, CHMP2B, CHORDC1, CHST14, CHSY1, CHUK, CIAPIN1, CISD3, CLCN2,
CLCN3, CLDN2, CLNS1A, CLPB, CLPP, CLPTM1L, CLTA, CLUH, CMBL, CMTM4, CMTM6, CMTR2, CNBP, CNDP2, COA4, COA6, COA7, COASY, COLGALT1, COMMD3-BMI1, COMMD5, COMTD1, COPS2, COPS5, COPS6,
COQ3, COX15, COX5A, CPNE2, CPNE3, CPOX, CPSF2, CPSF3, CPSF6, CRIM1, CRTAP, CRYZ, CS, CSK, CSNK2A2, CSNK2B, CSPG4, CSRP1, CSTF2, CTBP2, CTDNEP1, CTDSP1, CTDSPL, CTPS1, CTSC,
CTSE, CTU1, CTU2, CUL1, CUL4A, CXCR4, CYB561D2, CYB5A, CYCS, CYFIP1, CYP2S1, CYRIB, DARS1, DCAF13, DCPS, DCTD, DCTN6, DCTPP1, DCUN1D5, DDB1, DDI2, DDOST, DDX1, DDX18, DDX19A,
DDX23, DDX24, DDX27, DDX28, DDX39B, DDX3X, DDX47, DDX49, DDX5, DDX54, DDX56, DENR, DESI2, DFFA, DHODH, DHRS11, DHX15, DHX30, DHX33, DHX37, DKC1, DKK1, DLAT, DLGAP3, DLST,
DMAC1, DNAAF2, DNAAF5, DNAJA1, DNAJA2, DNAJA3, DNAJA4, DNAJC10, DNAJC11, DNAJC14, DNAJC19, DNAJC21, DNAJC3, DNAJC5, DNAJC7, DNASE1L1, DNM1L, DNTTIP2, DPH2, DPH6, DPM1, DPM2, DPP3, DPY19L1, DPYSL2,
DTD1, DUS1L, DUS4L, DUSP11, DUSP2, DUSP4, DVL1, DYNC1H1, DYNC1LI1, DYNLT3, E2F3, E2F4, E2F6, EAF1, EARS2, EBNA1BP2, EBPL, ECD, ECHS1, ECPAS, EDEM1, EEF1A1, EEF1B2, EEF1E1, EEF1G,
EEF2, EEF2K, EFNB1, EFNB2, EFTUD2, EGFR, EI24, EIF1AD, EIF1AX, EIF2A, EIF2B1, EIF2B2, EIF2B3, EIF2B5, EIF2S1, EIF2S3, EIF3A, EIF3B, EIF3C, EIF3D, EIF3E, EIF3G, EIF3H, EIF3I, EIF3K,
EIF3L, EIF3M, EIF4A1, EIF4A3, EIF4B, EIF4E, EIF4EBP1, EIF4G1, EIF4H, EIF5AL1, EIF5B, EIF6, ELAC2, ELAVL1, ELF4, ELOA, ELOF1, ELOVL1, ELOVL6, ELP4, ELP6, EMC1, EMC10, EMC2, EMC3,
EMC7, EMC8, EMG1, ENG, ENO1, ENOPH1, ENTREP3, EPCAM, EPHA1, EPHA2, EPHB4, EPOP, EPRS1, ERI1, ERI3, ERLIN2, ERMP1, ERRFI1, ERVK3-1, ERVMER34-1, ESD, ESRRA, ESYT2, ETF1, ETHE1,
ETS2, ETV4, ETV5, EXOSC2, EXOSC3, EXOSC4, EXOSC5, EXOSC7, EXOSC9, F5, FA2H, FABP5, FAF2, FAIM2, FAM117B, FAM120A, FAM135A, FAM162A, FAM174C, FAM3D, FAM81A, FAM89A, FAM91A1, FARSA, FARSB,
FASN, FASTKD2, FASTKD4, FASTKD5, FAT1, FAU, FBL, FBXO45, FBXW11, FERMT1, FFAR4, FGFR4, FJX1, FKBP4, FKBP5, FLAD1, FLNB, FOSL1, FTSJ1, FTSJ3, FUBP1, FUCA2, G3BP2, GADD45GIP1, GALK2,
GALNT14, GALNT15, GALNT3, GAPDH, GARS1, GART, GATAD2A, GCN1, GCNT3, GCSH, GDA, GDE1, GDI2, GEMIN4, GEMIN5, GEMIN7, GFM1, GID8, GIGYF2, GJB3, GJC2, GLG1, GLRX3, GLS2, GMPS,
GNG12, GNL2, GNL3, GNPDA1, GNPNAT1, GOLM1, GOT2, GPAT3, GPATCH4, GPD2, GPR35, GPT2, GPX2, GRB2, GRID1, GRK5, GRPEL1, GRSF1, GRWD1, GSPT1, GSR, GTF2F2, GTF3A, GTF3C4, GTF3C6,
GTPBP4, GUF1, HACD3, HARS1, HAT1, HAX1, HBS1L, HCAR1, HCCS, HDAC1, HDAC2, HDDC2, HDHD5, HDLBP, HEATR1, HEY2, HGH1, HIGD1A, HIRA, HM13, HMGA1, HMOX2, HNRNPAB, HNRNPC, HNRNPD,
HNRNPF, HNRNPK, HNRNPL, HNRNPR, HNRNPU, HOMER1, HOMER2, HOOK1, HOOK2, HOXA11, HPDL, HPS6, HRNR, HS3ST1, HSD17B10, HSD17B12, HSD17B2, HSP90AB1, HSPA14, HSPA4, HSPA4L, HSPA5, HSPA9, HSPBP1, HSPD1,
HSPE1, HYAL2, HYOU1, IARS1, IBTK, ICMT, ID2, IDE, IDH3A, IDH3B, IER3, IER3IP1, IFNGR2, IFRD2, IGFBP2, IL17D, IMMT, IMP4, IMPDH1, IMPDH2, INAFM2, INPP1, INTS13, IPO4, IPO5,
IPO7, IPPK, IQANK1, IQGAP2, IRAK1, ISCA1, ISG20L2, ISOC1, ISY1-RAB43, ITGA2, ITGA6, ITGB1BP1, ITGB5, ITGB7, ITPA, ITPRID2, IWS1, JAGN1, JMJD4, KARS1, KAT2A, KATNB1, KCTD1, KCTD15, KDELR2,
KDM1A, KDM1B, KDSR, KHDRBS1, KIAA0040, KIAA0930, KIAA1143, KIF13A, KIF2A, KIF9, KITLG, KLHL2, KLHL21, KLK10, KPNB1, KRTCAP3, KXD1, LAD1, LAMC1, LANCL2, LAP3, LAPTM4B, LARP4, LARP4B, LARS1,
LARS2, LAS1L, LCMT2, LDHA, LDHB, LDLR, LETM1, LGR5, LIMS2, LIN7C, LIN9, LLPH, LMAN1, LMBR1, LOC112694756, LRATD2, LRFN4, LRIF1, LRIG3, LRP12, LRP8, LRPPRC, LRRC47, LRRC58, LRRC59,
LRRC8A, LRRC8B, LRRC8D, LRWD1, LSM10, LSM12, LSM6, LSM7, LTA4H, LTAP1, LTV1, LUZP1, LY6E, LYPLA1, LYPLA2, LYRM4, LYSMD2, M6PR, MACIR, MACROH2A1, MAEA, MAK16, MALL, MANEAL, MAP2K3,
MAP3K21, MAP3K4, MAP3K5, MAP7, MAPK13, MAPKAPK3, MARS1, MARS2, MARVELD1, MATR3, MAX, MCAM, MCAT, MCCC2, MCM3AP, MCM7, MCMBP, MCRIP2, MCTP1, MCUR1, MDFI, MDH2, MDN1, MECR, MED26,
MED27, MED4, MEST, METAP1, METTL1, METTL5, MFAP3, MFN2, MFSD12, MFSD2A, MGST1, MICOS10, MICOS10-NBL1, MICOS13, MID1IP1, MIURF, MIX23, MLEC, MLXIPL, MMP15, MMS19, MOB4, MOGAT1, MOSMO, MPHOSPH10,
MPHOSPH6, MPRIP, MPZL1, MRAP2, MRM1, MRM2, MROH8, MRPL12, MRPL14, MRPL15, MRPL16, MRPL17, MRPL19, MRPL20, MRPL21, MRPL24, MRPL3, MRPL30, MRPL32, MRPL37, MRPL38, MRPL4, MRPL41, MRPL44, MRPL58,
MRPL9, MRPS16, MRPS18A, MRPS18B, MRPS2, MRPS22, MRPS23, MRPS24, MRPS25, MRPS26, MRPS27, MRPS30, MRPS34, MRPS35, MRPS7, MRPS9, MRRF, MRS2, MRTO4, MSN, MST1R, MTAP, MTCH2, MTHFD1, MTHFD1L,
MTHFD2, MTIF2, MTLN, MTMR2, MTPAP, MTR, MTREX, MTRR, MTX2, MUC5AC, MYC, MYCBP, MYDGF, MYEOV, MYG1, MYNN, NAA10, NAA15, NAA20, NAA25, NAA50, NABP2, NACA, NAE1, NAF1,
NAMPT, NANS, NAP1L1, NARS1, NAT10, NCBP1, NCBP2, NCBP2AS2, NCLN, NCR3LG1, NCS1, NDUFA10, NDUFA11, NDUFA7, NDUFA9, NDUFAB1, NDUFAF2, NDUFAF4, NDUFAF8, NDUFB8, NDUFB9, NDUFS1, NDUFS2, NDUFS3, NDUFS5,
NDUFS6, NECAP1, NELFCD, NFE2L3, NFKB1, NGDN, NGRN, NHP2, NIBAN2, NIFK, NIP7, NIT2, NKRF, NLE1, NLN, NMD3, NME1, NME2, NOAZFP, NOB1, NOC2L, NOC3L, NOC4L, NOL10, NOL11,
NOL12, NOL6, NOL7, NOL8, NOLC1, NOMO1, NOMO2, NOP10, NOP14, NOP16, NOP2, NOP56, NOP9, NPM1, NPM3, NR2C2AP, NSA2, NSMAF, NSMF, NSUN2, NSUN5, NT5DC2, NT5E, NTAQ1, NTHL1,
NTMT1, NTSR1, NUBP2, NUDC, NUDCD1, NUDT19, NUDT21, NUDT5, NUFIP1, NUP133, NUP153, NUP155, NUP160, NUP188, NUP58, NUP88, NUS1, NXN, NXT1, OCIAD1, OGFOD1, OLA1, ORC3, OSBPL5, OTUD4,
OTUD6B, OTULIN, OVCA2, OXA1L, OXNAD1, P4HA1, PA2G4, PABPC4, PAFAH1B2, PAICS, PAK1IP1, PALD1, PALS2, PAM16, PARK7, PARP1, PCBD1, PCDH1, PCDHB16, PCID2, PCOLCE2, PCSK6, PCYT1A, PDAP1, PDCD11,
PDCD2, PDCD2L, PDCD5, PDCL3, PDHA1, PDHB, PDHX, PDIA3, PDIA5, PDS5A, PDSS1, PDXP, PEDS1, PELO, PES1, PEX10, PEX5, PFDN2, PFDN6, PFKFB3, PFKM, PFKP, PFN2, PGAM4, PGAM5,
PGM2, PHB1, PHB2, PHC2, PHF10, PHF5A, PHKA1, PHLDA1, PHLDA2, PIGS, PIGW, PIGY, PITPNB, PITRM1, PKM, PKP2, PKP3, PLA2G4A, PLAA, PLAAT3, PLAUR, PLEK2, PLIN4, PLK2, PLOD3,
PLPP2, PLRG1, PMM2, PMPCA, PNO1, PNPT1, PODXL, PODXL2, POGK, POLA1, POLD2, POLDIP2, POLE3, POLR1A, POLR1B, POLR1D, POLR1E, POLR1F, POLR1G, POLR1H, POLR2C, POLR2D, POLR2E, POLR2F, POLR2G,
POLR2H, POLR2I, POLR3B, POLR3D, POLR3E, POLR3K, POM121C, POP7, POTEE, PPARG, PPIA, PPIB, PPID, PPIE, PPIF, PPM1G, PPP1R14B, PPP1R1B, PPP4C, PPP5C, PPRC1, PPT1, PPTC7, PPY, PRCC,
PRDM8, PRDX1, PRDX4, PRDX5, PREB, PRELID3B, PRG2, PRKAR1B, PRKCH, PRKDC, PRMT1, PRMT3, PRMT5, PRMT6, PRNP, PROCR, PROSER1, PRPF19, PRPF38A, PRPF4, PRPF8, PRPS1L1, PRR7, PRSS3, PSAT1,
PSMA5, PSMA6, PSMB2, PSMB3, PSMB4, PSMB5, PSMC1, PSMC2, PSMC4, PSMC5, PSMD12, PSMD13, PSMD3, PSMD5, PSMD6, PSME3, PSME4, PSMF1, PSMG1, PSMG4, PTDSS1, PTDSS2, PTGES2, PTPN11, PTPN12,
PTPRB, PTRH2, PUF60, PUM3, PUS7, PVR, PWP2, PYCR1, PYDC1, PYGB, PYURF, QPCT, QRSL1, QSOX2, QTRT2, RAB10, RAB11A, RAB12, RABGGTB, RACK1, RAD23B, RANBP2, RAP1B, RAP1GDS1, RARS1,
RASGRF2, RASSF3, RBFA, RBM12, RBM15B, RBM17, RBM27, RBM3, RBM34, RBP4, RCL1, RCN1, RDH10, RDH13, REEP5, REG4, RER1, REXO4, RFT1, RGS19, RHOBTB1, RHOG, RHPN2, RIDA, RIOK1,
RIOX1, RIOX2, RITA1, RLIG1, RLIM, RNASE7, RNASEH1, RNF126, RNF25, RNF40, RNPS1, ROCK2, RPAP3, RPE, RPF1, RPF2, RPIA, RPL10A, RPL14, RPL15, RPL17-C18orf32, RPL18, RPL22, RPL22L1, RPL26L1,
RPL3, RPL4, RPL5, RPL6, RPL7A, RPL7L1, RPL8, RPN1, RPP40, RPS16, RPS19BP1, RPS2, RPS25, RPS3, RPS4X, RPS6, RPS6KA4, RPS7, RPSA, RPUSD1, RPUSD2, RPUSD4, RRN3, RRP12, RRP15,
RRP1B, RRP36, RRP7A, RRP8, RRP9, RRS1, RSL1D1, RSL24D1, RTCB, RUVBL1, RWDD4, S100A9, S100P, SAAL1, SAR1B, SART3, SBDS, SBSPON, SCAMP1, SCARB1, SCD, SCFD2, SCLY, SCO1, SCYL1,
SDAD1, SDE2, SDF2L1, SDHAF1, SDHAF3, SDHD, SEC13, SEC23B, SEC24A, SEC24B, SEC61A1, SEC61B, SEC63, SEH1L, SELENOF, SELENOI, SENP3, SERBP1, SERINC3, SERP1, SERPINA1, SERPINA2, SERPINE2, SET, SETD3,
SETD7, SF3A1, SF3A3, SF3B3, SF3B5, SFXN1, SFXN4, SGPP2, SGTA, SH3BGRL3, SH3D19, SHB, SHH, SHMT2, SHQ1, SIGMAR1, SIPA1L2, SKIC8, SLC11A2, SLC12A2, SLC16A1, SLC16A5, SLC19A1, SLC1A5, SLC20A1,
SLC25A11, SLC25A15, SLC25A17, SLC25A19, SLC25A2, SLC25A21, SLC25A22, SLC25A3, SLC25A32, SLC25A5, SLC27A2, SLC27A4, SLC29A1, SLC2A1, SLC31A1, SLC35A1, SLC35B1, SLC35B2, SLC35C1, SLC35E4, SLC35F2, SLC35H1, SLC38A1, SLC38A5, SLC39A10,
SLC39A7, SLC43A1, SLC45A3, SLC4A2, SLC4A7, SLC52A2, SLC5A1, SLC5A6, SLC6A8, SLC71A2, SLC7A1, SLC7A11, SLC7A5, SLC7A6, SLCO4A1, SLITRK6, SLK, SLTM, SLX9, SMARCD2, SMCHD1, SMIM12, SMIM3, SMNDC1, SMU1,
SNAPC5, SND1, SNRPA1, SNRPB2, SNRPD2, SNRPE, SNU13, SNW1, SNX17, SOAT1, SOD1, SORD, SOWAHC, SPCS1, SPCS3, SPG21, SPPL2A, SPRED1, SPRED2, SPRY2, SPRY4, SRD5A1, SRFBP1, SRMS, SRP54,
SRPK1, SRPRA, SRPRB, SRSF1, SRSF2, SRSF7, SRXN1, SSB, SSBP1, SSR1, SSR2, SSRP1, SSTR5, SSU72, ST3GAL1, ST3GAL4, ST6GALNAC4, STAMBPL1, STARD7, STEAP3, STIP1, STK32C, STK39, STOML2, STX10,
STX6, SUB1, SUGT1, SULF2, SUPT16H, SUPV3L1, SURF4, SURF6, SYNCRIP, SYNGAP1, SYNGR2, SZRD1, TAC4, TACO1, TACR1, TAF1A, TAF5L, TAF9, TARDBP, TARS1, TASOR2, TATDN1, TATDN2, TBC1D14, TBC1D15,
TBC1D16, TBC1D30, TBC1D4, TBL1X, TBXAS1, TCEA1, TCP1, TEAD4, TESC, TEX10, TEX2, TFAM, TFAP4, TFB1M, TFB2M, TFDP1, TFRC, TGDS, TGFBR2, TGFBRAP1, THAP12, THAP4, THEM6, THOC3, THOC5,
TIAL1, TIMCC, TIMM10B, TIMM13, TIMM17A, TIMM21, TIMM22, TIMM23, TIMM44, TIMM50, TIMM8A, TIMM8B, TIMP1, TINAGL1, TIPARP, TJP2, TKT, TLCD3A, TLR4, TM9SF3, TMED10, TMED3, TMEM109, TMEM115, TMEM126A,
TMEM147, TMEM164, TMEM167A, TMEM177, TMEM178B, TMEM181, TMEM183A, TMEM201, TMEM203, TMEM243, TMEM248, TMEM33, TMEM39A, TMEM39B, TMEM43, TMEM62, TMEM64, TMEM9B, TMSB10, TMX2, TNFRSF10A, TNFRSF10B, TNFRSF1A, TNS4, TOMM20,
TOMM22, TOMM40, TOMM5, TOMM6, TOMM70, TOR1A, TP53RK, TPD52L1, TPD52L2, TPRG1L, TRAP1, TRAPPC4, TRAPPC6B, TRIM14, TRIM16, TRIM27, TRIM28, TRIM35, TRIM44, TRMT10C, TRMT11, TRMT6, TRMT61A, TRNP1, TRRAP,
TSFM, TSLIG3A, TSLIG3B, TSPAN4, TSPO, TSR1, TTC27, TTLL4, TUBA4A, TUBGCP4, TUFM, TUSC2, TVP23B, TWNK, TXLNA, TXLNG, TXN2, TXNDC5, TXNL4A, TYW3, U2AF1, U2AF2, UAP1, UBA2, UBA6,
UBASH3B, UBE2E1, UBE2G1, UBE2I, UBE2K, UBE2L3, UBE2M, UBE2N, UBE2V2, UBE3A, UBE3C, UBFD1, UBIAD1, UBL4A, UBQLN4, UCHL3, UCK2, UFM1, UGGT1, UHMK1, UMPS, UPP1, UQCC4, UQCRC2, UQCRFS1,
UQCRH, URB1, URB2, URI1, URM1, USP7, UTP11, UTP14A, UTP15, UTP18, UTP20, UTP25, UTP4, UTP6, VARS1, VASP, VCP, VDAC1, VDAC2, VDR, VGF, VIRMA, VMA12, VMA21, VPS37A,
VPS37B, VPS4A, VWA1, VWA8, WAC, WARS1, WASHC5, WDR12, WDR18, WDR3, WDR33, WDR36, WDR4, WDR43, WDR46, WDR5, WDR55, WDR74, WDR75, WDR77, WDR82, WSB2, WWC1, XBP1, XPNPEP1,
XPO4, XPO5, XPO6, XPO7, XPOT, XRCC5, XXYLT1, YARS1, YARS2, YBX3, YES1, YIF1A, YME1L1, YRDC, YTHDF1, YWHAG, YY1, ZBTB2, ZC3H18, ZDHHC3, ZDHHC9, ZFP91, ZFR, ZHX1, ZMPSTE24,
ZMYND19, ZNF146, ZNF263, ZNF398, ZNF473, ZNF48, ZNF485, ZNF511, ZNF593, ZNF639, ZNF696, ZNF770, ZNHIT2, ZNHIT6, ZNRD2, ZNRF3, ZRANB2

Down-regulated or lower (413):
AAK1, AASS, ABCA5, ABTB1, ACAD10, ACBD4, ACCS, ACSF2, ACY3, ADAMTS13, ADCK5, ADD3, ADGRB1, ADH1C, AGO4, AGXT, ALDH6A1, ALPL, ALPP, AMY2B, ANKRD12, ANO9, AP5Z1, ARHGAP4, ARHGEF10L,
ARL5C, ARMCX4, ARSA, ATG16L2, ATP10B, ATP2C2, ATP6V1B1, AVIL, AZU1, B3GALT4, BAAT, BAIAP3, BCAS1, BCL2L15, BDH2, BIRC7, BLNK, BTN3A1, BTN3A2, C13orf46, C1QTNF3, C20orf96, C2orf92, CADPS, CADPS2,
CALCOCO1, CAPN5, CAPN9, CATSPER2, CCDC106, CCDC159, CCDC17, CCDC180, CCDC191, CCDC200, CCDC24, CCDC73, CCDC88A, CCL16, CD200, CDHR5, CELA3A, CFAP144, CHD6, CHKA, CHKB, CILP, CIMAP1B, CIRSR, CLCNKB,
CLEC4F, CLIC3, CNKSR3, CNN3, COL16A1, CPT1B, CREBRF, CSAD, CSRNP2, CTSS, CUL9, CYP2C8, CYP2D7, DAAM1, DAB2, DAPK1, DDAH2, DEFB1, DENND6B, DHRS12, DHRS3, DHX58, DLL4, DNAAF3, DNAH6,
DNAJB2, DNAJC4, DNASE1, DNMT3A, DQX1, DRC12, DRC9, DRD2, DSCAM, DTX2, DYNC2H1, DYRK3, DZANK1, DZIP3, ECHDC2, ECI2, ELF3, ELMOD3, EPOR, ERMAP, ESPN, EVC, EXD3, FAM186A, FAM228B,
FCGRT, FCHSD1, FLCN, FOLR2, FOXO3, FRG2, FXYD4, GABARAPL1, GABRP, GALM, GALT, GARIN1A, GATA5, GCNT1, GGT6, GGT7, GLCCI1, GOLGA6L9, GPLD1, GPR22, GPR37L1, GPRC5B, GRAMD1A, GSDMB, GSTA1,
GSTM3, GUCA2A, H1-2, H2BC21, HBP1, HDHD3, HLA-DQA1, HMGCS2, HOXB5, HOXC4, HOXC6, HPGD, HSD17B4, HSF4, HSH2D, IFT172, IL11RA, INPP5J, ITGA1, IZUMO4, KCNK6, KIAA0408, KIF12, KIFC2, KIZ,
KLHL22, KLHL24, KLHL34, KLRC1, KLRC2, KMT5C, KNG1, KREMEN1, KRIT1, KRTAP5-2, LASP1NB, LDHD, LDOC1, LEFTY1, LGALS3, LLGL1, LMNB2, LOC107987479, LPIN3, LPP, LRRC37B, MAB21L4, MAP1LC3A, MAST4, MBOAT1,
MDK, MFGE8, MFNG, MLXIP, MMP24OS, MOB3A, MOK, MOSPD3, MTRF1, MUC16, MX1, MYO15B, MYO6, MYO7A, N4BP2L2, NAIP, NCKAP1L, NFATC4, NHERF4, NOXA1, NRBP2, NRDE2, NSUN7, NTF4, OAS1,
ODF2L, ONECUT3, OPHN1, OR2T11, OR5H1, OR5H14, OR8H1, P2RX4, PARP10, PBX1, PBXIP1, PCK1, PCMTD2, PCOLCE, PDCD4, PDIA2, PDZK1, PDZK1IP1, PEDS1, PGGHG, PGM2L1, PGPEP1, PHACTR1, PHYKPL, PIGR,
PLA2G10, PLA2G4B, PLA2G6, PLD5, PLEKHG7, PLEKHH2, PLPP1, PMM1, POGZ, POLI, PON3, POU2AF1, POU2F3, POU5F1, PPM1K, PPP1R14D, PPP2R5B, PRAP1, PRKCSH, PROCA1, PRSS22, PSCA, PTPRF, PXDN, PXMP4,
QPRT, RAB13, RAB26, RALGPS1, RAMP1, RASL11A, RASSF10, RASSF6, RBBP8NL, RFX6, RGS12, RHOV, RIPK3, RNASE4, RNF122, RNF186, ROGDI, S1PR3, SACK1E, SAT2, SEC31B, SELENBP1, SELENOP, SEMA3B, SEMA3F,
SEMA6C, SEPTIN14, SEPTIN6, SERAC1, SERPINB10, SESN1, SGSM2, SHROOM4, SIDT2, SLC16A4, SLC23A3, SLC25A29, SLC26A6, SLC27A1, SLC2A10, SLC2A11, SLC38A1, SLC39A5, SLC3A1, SLC44A5, SLC5A9, SLC8B1, SMARCD3, SMIM14, SMPD1,
SNPH, SNX21, SORBS2, SOX4, SPATA20, SPATA6L, SPEF2, SPEG, SPINK1, SPIRE2, SPON2, SPRED3, SPSB3, SPTSSB, STAT2, STEAP4, STK38, STRC, SULT1C4, SYCE1L, SYT7, SYT8, SYTL1, TAGLN, TBC1D3B,
TBC1D3L, TCEAL1, TENT5C, TEX54, TFAP2C, THBS3, THRB, THSD4, TLCD2, TM7SF2, TMC4, TMEM175, TMEM44, TMEM91, TMPRSS13, TMPRSS2, TMT1A, TNFRSF14, TNFSF10, TOP6BL, TRIM63, TRNT1, TRPV3, TSHZ2, TTC21A,
TTC6, TTLL3, TTLL6, TTLL9, TVP23C-CDRT4, TXNIP, UAP1L1, UGT2B15, ULK1, UPK1A, UPK3BL1, VSIG10L2, VSIG2, WBP1, WFDC2, WWOX, YPEL1, YPEL3, ZBTB20, ZC3H6, ZC4H2, ZFP36L1, ZFR2, ZFTRAF1, ZFYVE1,
ZMAT1, ZNF10, ZNF211, ZNF233, ZNF395, ZNF429, ZNF467, ZNF513, ZNF611, ZNF83, ZNF862, ZSCAN16, ZSCAN2
